# OPC-enriched Genes In Mouse Cortex PMID25186741

Organism: Mus musculus
Source: Enrichr library HDSigDB Mouse 2021
Set type: gene signatures collected for Huntington's disease research
Resource: https://www.hdinhd.org/

Genes (40):
- Grin3a (glutamate receptor ionotropic, NMDA3A)
- Sstr1 (somatostatin receptor 1)
- Myt1 (myelin transcription factor 1)
- Lnx1 (ligand of numb-protein X 1)
- C1ql1 (complement component 1, q subcomponent-like 1)
- Pid1 (phosphotyrosine interaction domain containing 1)
- Rlbp1 (retinaldehyde binding protein 1)
- Lhfpl3 (lipoma HMGIC fusion partner-like 3)
- Mmp15 (matrix metallopeptidase 15)
- Lypd6 (LY6/PLAUR domain containing 6)
- Kcnk1 (potassium channel, subfamily K, member 1)
- Ncald (neurocalcin delta)
- Slitrk1 (SLIT and NTRK-like family, member 1)
- Gria3 (glutamate receptor, ionotropic, AMPA3 (alpha 3))
- Brinp3 (bone morphogenetic protein/retinoic acid inducible neural specific 3)
- Dcaf12l1 (DDB1 and CUL4 associated factor 12-like 1)
- Smoc1 (SPARC related modular calcium binding 1)
- Chrna4 (cholinergic receptor, nicotinic, alpha polypeptide 4)
- Tmem255b (transmembrane protein 255B)
- Pcdh15 (protocadherin 15)
- Cspg4 (chondroitin sulfate proteoglycan 4)
- Sapcd2 (suppressor APC domain containing 2)
- Tmem179 (transmembrane protein 179)
- Nxph1 (neurexophilin 1)
- Shc4 (SHC (Src homology 2 domain containing) family, member 4)
- Pnlip (pancreatic lipase)
- Dll3 (delta like canonical Notch ligand 3)
- Pdgfra (platelet derived growth factor receptor, alpha polypeptide)
- Plpp4 (phospholipid phosphatase 4)
- Sdc3 (syndecan 3)
- Cdo1 (cysteine dioxygenase 1, cytosolic)
- Emid1 (EMI domain containing 1)
- Ugdh (UDP-glucose dehydrogenase)
- Megf11 (multiple EGF-like-domains 11)
- Cacng4 (calcium channel, voltage-dependent, gamma subunit 4)
- Rasgrf1 (RAS protein-specific guanine nucleotide-releasing factor 1)
- Plppr1 (phospholipid phosphatase related 1)
- Rprm (reprimo, TP53 dependent G2 arrest mediator candidate)
- Col1a2 (collagen, type I, alpha 2)
- Dcn (decorin)

Study: PMID:25186741
